Organism: Homo sapiens
Source: Enrichr library LINCS L1000 Chem Pert
Set type: genes differentially expressed after treatment with a drug or compound
Resource: https://clue.io/

Up-regulated or higher (79):
RFX1, STC1, EI24, CASP6, JUN, ATP6V0A2, PLCE1, CEBPD, ATP2B1, APOE, UBQLN2, CCND1, SMC1A, PPP2R5D, KRT5, IL17RC, ASRGL1, RTN3, ATP11B, EDA2R, BCR, EDA, EHD1, ANP32A, MAIP1,
ALDOB, JPT2, ABI2, C5, ADH5, GRM4, RPL18, DDX18, CFH, EIF1AX, GUF1, UNC93B1, CACNA1D, CYP2W1, KBTBD2, CEP72, DCAF10, RBM15B, CDHR1, GRID2, SNCA, ERLIN1, EMX1, CCL25, EDEM3,
PPFIBP2, EPN2, PAX4, DTL, APOF, CFAP68, TNFAIP8, ADRA2B, FOXRED2, AKR1C2, CTRB2, STX1A, GYS1, GTF2F1, BAZ2A, ATXN1, ANKRD26, WASHC4, ADSL, BAX, PRKAG2, CYP2R1, IL22RA1, PLXNA1, RGS5,
ALMS1, QKI, PTK2B, IL4R

Down-regulated or lower (118):
- ACAA2 (acetyl-CoA acyltransferase 2)
- ACTB (actin beta)
- ACTR5 (actin related protein 5)
- ADAM3A (ADAM metallopeptidase domain 3A (pseudogene))
- ADAM5 (ADAM metallopeptidase domain 5 (pseudogene))
- ADGRE3 (adhesion G protein-coupled receptor E3)
- ADRB2 (adrenoceptor beta 2)
- AGGF1 (angiogenic factor with G-patch and FHA domains 1)
- ALAD (aminolevulinate dehydratase)
- AMD1 (adenosylmethionine decarboxylase 1)
- AMH (anti-Mullerian hormone)
- APC2 (APC regulator of Wnt signaling pathway 2)
- APPBP2 (amyloid beta precursor protein binding protein 2)
- ARL1 (ARF like GTPase 1)
- ATG4B (autophagy related 4B cysteine peptidase)
- ATP5MJ (ATP synthase membrane subunit j)
- ATP8B4 (ATPase phospholipid transporting 8B4 (putative))
- AURKA (aurora kinase A)
- BCL6 (BCL6 transcription repressor)
- BDH1 (3-hydroxybutyrate dehydrogenase 1)
- C2CD2 (C2 calcium dependent domain containing 2)
- C8A (complement C8 alpha chain)
- CACNG2 (calcium voltage-gated channel auxiliary subunit gamma 2)
- CAPNS1 (calpain small subunit 1)
- CAPRIN1 (cell cycle associated protein 1)
- CASK (calcium/calmodulin dependent serine protein kinase)
- CCDC81 (coiled-coil domain containing 81)
- CCKBR (cholecystokinin B receptor)
- CCT3 (chaperonin containing TCP1 subunit 3)
- CCT5 (chaperonin containing TCP1 subunit 5)
- CD86 (CD86 molecule)
- CDC14A (cell division cycle 14A)
- CDK2 (cyclin dependent kinase 2)
- CEACAM3 (CEA cell adhesion molecule 3)
- CENPA (centromere protein A)
- CENPC (centromere protein C)
- CES3 (carboxylesterase 3)
- CHMP6 (charged multivesicular body protein 6)
- CLSTN1 (calsyntenin 1)
- CNIH1 (cornichon family member 1)
- CNOT4 (CCR4-NOT transcription complex subunit 4)
- COA1 (cytochrome c oxidase assembly factor 1)
- COBLL1 (cordon-bleu WH2 repeat protein like 1)
- COL11A1 (collagen type XI alpha 1 chain)
- COL4A6 (collagen type IV alpha 6 chain)
- COL5A1 (collagen type V alpha 1 chain)
- COL5A3 (collagen type V alpha 3 chain)
- COPB2 (coat protein complex I subunit beta 2)
- COPZ1 (coat protein complex I subunit zeta 1)
- CRISP3 (cysteine rich secretory protein 3)
- CRK (CRK proto-oncogene, adaptor protein)
- CRYBB1 (crystallin beta B1)
- CYB561D2 (cytochrome b561 family member D2)
- CYP2D6 (cytochrome P450 family 2 subfamily D member 6 (gene/pseudogene))
- DAG1 (dystroglycan 1)
- DAXX (death domain associated protein)
- DBN1 (drebrin 1)
- DDX5 (DEAD-box helicase 5)
- DEGS1 (delta 4-desaturase, sphingolipid 1)
- DNAJC9 (DnaJ heat shock protein family (Hsp40) member C9)
- DRP2 (dystrophin related protein 2)
- DTNB (dystrobrevin beta)
- DUSP3 (dual specificity phosphatase 3)
- EED (embryonic ectoderm development)
- EGFL6 (EGF like domain multiple 6)
- EID1 (EP300 interacting inhibitor of differentiation 1)
- EIF4EBP1 (eukaryotic translation initiation factor 4E binding protein 1)
- EML3 (EMAP like 3)
- EPHA4 (EPH receptor A4)
- ESRRA (estrogen related receptor alpha)
- FAM149A (family with sequence similarity 149 member A)
- FGFR2 (fibroblast growth factor receptor 2)
- FGFR3 (fibroblast growth factor receptor 3)
- FOLH1 (folate hydrolase 1)
- GABRG2 (gamma-aminobutyric acid type A receptor subunit gamma2)
- GDF2 (growth differentiation factor 2)
- GFI1B (growth factor independent 1B transcriptional repressor)
- GPX7 (glutathione peroxidase 7)
- GRAMD4 (GRAM domain containing 4)
- GUCY1A2 (guanylate cyclase 1 soluble subunit alpha 2)
- H2AC6 (H2A clustered histone 6)
- H2AZ2 (H2A.Z variant histone 2)
- H2BC12 (H2B clustered histone 12)
- HADHA (hydroxyacyl-CoA dehydrogenase trifunctional multienzyme complex subunit alpha)
- HFE (homeostatic iron regulator)
- HIF1AN (hypoxia inducible factor 1 subunit alpha inhibitor)
- HNF4A (hepatocyte nuclear factor 4 alpha)
- IKBKE (inhibitor of nuclear factor kappa B kinase subunit epsilon)
- KIFBP (kinesin family binding protein)
- LAGE3 (L antigen family member 3)
- LHX1 (LIM homeobox 1)
- LINC00652 (long independently transcribed non-coding RNA 652)
- MACF1 (microtubule actin crosslinking factor 1)
- NT5DC2 (5'-nucleotidase domain containing 2)
- OXCT1 (3-oxoacid CoA-transferase 1)
- PHGDH (phosphoglycerate dehydrogenase)
- PRKACA (protein kinase cAMP-activated catalytic subunit alpha)
- PRR15L (proline rich 15 like)
- PSME2 (proteasome activator subunit 2)
- PTK2 (protein tyrosine kinase 2)
- RAB27A (RAB27A, member RAS oncogene family)
- RAI14 (retinoic acid induced 14)
- RPL39L (ribosomal protein L39 like)
- SACK1E (scaffolding CK1 anchoring protein E)
- SH3BP5 (SH3 domain binding protein 5)
- SHLD2 (shieldin complex subunit 2)
- SINHCAF (SIN3-HDAC complex associated factor)
- SMNDC1 (survival motor neuron domain containing 1)
- TGFBR2 (transforming growth factor beta receptor 2)
- TIMM17B (translocase of inner mitochondrial membrane 17B)
- TMA16 (translation machinery associated 16 homolog)
- TPD52L2 (TPD52 like 2)
- WASF3 (WASP family member 3)
- ZMYM2 (zinc finger MYM-type containing 2)
- ZNF821 (zinc finger protein 821)
- ZNF862 (zinc finger protein 862)
- ZNF91 (zinc finger protein 91)
- ZYX (zyxin)

Gene set: CPC019 PC3 24H-BRD-K08448573-10.0
